Organism: Homo sapiens
Source: Harmonizome dataset Carcinogenome Chemical Perturbation Carcinogenicity Signatures
Set type: small molecule perturbation
Association: gene-small molecule perturbation associations by differential expression of gene following small molecule perturbation
Measurement: gene expression by L1000 assay

Increased expression (53):
- MLLT11 (MLLT11 transcription factor 7 cofactor)
- DYRK3 (dual specificity tyrosine phosphorylation regulated kinase 3)
- INPP4B (inositol polyphosphate-4-phosphatase type II B)
- NOTCH1 (notch receptor 1)
- RPP38 (ribonuclease P/MRP subunit p38)
- MYLK (myosin light chain kinase)
- CLPX (caseinolytic mitochondrial matrix peptidase chaperone subunit X)
- HLA-DMA (major histocompatibility complex, class II, DM alpha)
- P4HTM (prolyl 4-hydroxylase, transmembrane)
- NOSIP (nitric oxide synthase interacting protein)
- TIMP2 (TIMP metallopeptidase inhibitor 2)
- PRR15L (proline rich 15 like)
- ABCC5 (ATP binding cassette subfamily C member 5)
- EVL (Enah/Vasp-like)
- CDPF1 (cysteine rich DPF motif domain containing 1)
- MAP3K4 (mitogen-activated protein kinase kinase kinase 4)
- KCNK1 (potassium two pore domain channel subfamily K member 1)
- MAP7 (microtubule associated protein 7)
- TAF15 (TATA-box binding protein associated factor 15)
- H2BC12 (H2B clustered histone 12)
- CYB561 (cytochrome b561)
- PRSS2 (serine protease 2)
- PAF1 (PAF1 component of Paf1/RNA polymerase II complex)
- MAPKAPK5 (MAPK activated protein kinase 5)
- PLSCR3 (phospholipid scramblase 3)
- IKBKE (inhibitor of nuclear factor kappa B kinase subunit epsilon)
- DIABLO (diablo IAP-binding mitochondrial protein)
- CHEK2 (checkpoint kinase 2)
- WDTC1 (WD and tetratricopeptide repeats 1)
- PRDX1 (peroxiredoxin 1)
- ZFHX4 (zinc finger homeobox 4)
- USP6NL (USP6 N-terminal like)
- PSME1 (proteasome activator subunit 1)
- MAST2 (microtubule associated serine/threonine kinase 2)
- EEIG1 (estrogen-induced osteoclastogenesis regulator 1)
- TNFRSF1A (TNF receptor superfamily member 1A)
- ANO1 (anoctamin 1)
- COX6B1 (cytochrome c oxidase subunit 6B1)
- ENTPD3 (ectonucleoside triphosphate diphosphohydrolase 3)
- SRRD (SRR1 domain containing)
- FAM222B (family with sequence similarity 222 member B)
- APP (amyloid beta precursor protein)
- ZBTB35 (zinc finger and BTB domain containing 35)
- APBB2 (amyloid beta precursor protein binding family B member 2)
- NINJ2 (ninjurin 2)
- KLF7 (KLF transcription factor 7)
- ANXA10 (annexin A10)
- CREB1 (cAMP responsive element binding protein 1)
- SLC12A7 (solute carrier family 12 member 7)
- AGPAT2 (1-acylglycerol-3-phosphate O-acyltransferase 2)
- ZNF672 (zinc finger protein 672)
- METRN (meteorin, glial cell differentiation regulator)
- PROM1 (prominin 1)

Decreased expression (70):
- YME1L1 (YME1 like 1 ATPase)
- SLC7A5 (solute carrier family 7 member 5)
- TRIB3 (tribbles pseudokinase 3)
- SLC25A13 (solute carrier family 25 member 13)
- PLK1 (polo like kinase 1)
- CD320 (CD320 molecule)
- LDHD (lactate dehydrogenase D)
- CCNB1 (cyclin B1)
- ISOC1 (isochorismatase domain containing 1)
- ITGAE (integrin subunit alpha E)
- PCNA (proliferating cell nuclear antigen)
- CCNB2 (cyclin B2)
- ST6GALNAC2 (ST6 N-acetylgalactosaminide alpha-2,6-sialyltransferase 2)
- PKIG (cAMP-dependent protein kinase inhibitor gamma)
- MTPAP (mitochondrial poly(A) polymerase)
- ZW10 (zw10 kinetochore protein)
- ZMIZ1 (zinc finger MIZ-type containing 1)
- HMG20B (high mobility group 20B)
- DHRS7 (dehydrogenase/reductase 7)
- RNFT1-DT (RNFT1 divergent transcript)
- WAC (WW domain containing adaptor with coiled-coil)
- HSPA8 (heat shock protein family A (Hsp70) member 8)
- PAFAH2 (platelet activating factor acetylhydrolase 2)
- RRP12 (ribosomal RNA processing 12 homolog)
- CRK (CRK proto-oncogene, adaptor protein)
- CASP7 (caspase 7)
- EXT1 (exostosin glycosyltransferase 1)
- MSANTD2 (Myb/SANT DNA binding domain containing 2)
- KLHL27 (kelch like family member 27)
- NABP2 (nucleic acid binding protein 2)
- KRIT1 (KRIT1 ankyrin repeat containing)
- LSM6 (LSM6 homolog, U6 small nuclear RNA and mRNA degradation associated)
- CNOT3 (CCR4-NOT transcription complex subunit 3)
- MPHOSPH8 (M-phase phosphoprotein 8)
- LSM5 (LSM5 homolog, U6 small nuclear RNA and mRNA degradation associated)
- MAZ (MYC associated zinc finger protein)
- DENND4C (DENN domain containing 4C)
- HSD17B1 (hydroxysteroid 17-beta dehydrogenase 1)
- TIMM50 (translocase of inner mitochondrial membrane 50)
- GLOD4 (glyoxalase domain containing 4)
- FGF12 (fibroblast growth factor 12)
- RAB38 (RAB38, member RAS oncogene family)
- RAI2 (retinoic acid induced 2)
- KIF22 (kinesin family member 22)
- POLM (DNA polymerase mu)
- APIP (APAF1 interacting protein)
- CPLX3 (complexin 3)
- COX17 (cytochrome c oxidase copper chaperone COX17)
- PDHX (pyruvate dehydrogenase complex component X)
- CRYGC (crystallin gamma C)
- UPK3B (uroplakin 3B)
- QPCTL (glutaminyl-peptide cyclotransferase like)
- APOE (apolipoprotein E)
- LHX1 (LIM homeobox 1)
- CCDC106 (coiled-coil domain containing 106)
- AOC3 (amine oxidase copper containing 3)
- PTPRS (protein tyrosine phosphatase receptor type S)
- CADPS2 (calcium dependent secretion activator 2)
- RWDD2B (RWD domain containing 2B)
- RAI14 (retinoic acid induced 14)
- MOCS1 (molybdenum cofactor synthesis 1)
- PEG10 (paternally expressed 10)
- MYO16 (myosin XVI)
- DIXDC1 (DIX domain containing 1)
- HIRIP3 (HIRA interacting protein 3)
- HSD3B2 (hydroxy-delta-5-steroid dehydrogenase, 3 beta- and steroid delta-isomerase 2)
- MSH3 (mutS homolog 3)
- ABI1 (abl interactor 1)
- UNC13A (unc-13 homolog A)
- BSG (basigin (Ok blood group))

Set: CRCGN008_HEPG2_24H:C03
benzyl-alcohol 9.9 um perturbation at 24 h in HEPG2 (Carcinogenome)
